# Genetic-To-Epigenetic Therapy Pancreatic Cancer GSE97215 2

Organism: Homo sapiens
Source: Enrichr library RNAseq Automatic GEO Signatures Human
Set type: genes differentially expressed between conditions of a GEO RNA-seq study

Up-regulated or higher (250):
HECA WNT9A GTF2IP20 RP11-1280N14.3 CDK17 MERTK DPYSL4 APOBEC3B FECH MYO16 NQO1 RP11-443P15.2 SYNE1 CES1 GLA PDP1 AOX1 SLC43A3 PARD6G SCG2 EMP1 RPL12P14 PLIN2 STK31 BCO2
DCT TRIM16L TLR6 CES1P2 C10orf90 HSPA2 G6PD SYT11 RXYLT1 DGKG STING1 GLIPR1 LAMA3 CCL26 PIH1D2 TXNRD1 NAV3 ZSCAN12P1 ADPRHL1 BCL6 DHRS9 OSGIN1 NKX3-1 IQCB1 LRP8
SPINDOC FOSB OSER1 MAP7D2 ATP6V0A4 SLC2A1 LAMA2 OTUB2 RIPPLY2 ADNP2 AGPAT4 NRCAM FOSL2 UPP1 VWF FHAD1 DHRS2 B3GNT5 EPHX1 TSPYL2 EXPH5 MAFF IRS2 SP6 PPP1R15A
KRT8P12 C2orf78 DAW1 COL17A1 AKR1B10 ABHD4 MEIOB UNKL RIDA DDC EGR1 ACTR3B DDX39BP2 KRCC1 HSF2BP TSC22D1 FAM24B CUBN ZFAND2A CRLF2 GTF2IP13 KCNF1 FBXL16 F2RL2 ASF1A
TRPV3 CLU ATP8B4 EHF APOLD1 DEDD2 RP5-850E9.3 BMAL1 GCLM RP11-467L13.5 CABYR GDF15 HTR1D HMOX1 FCGBP PLB1 RNMT CYP4F11 CLMP PAX5 RAB3B NR4A1 KLHL3 UBXN8 SH3BP5L
ZNF275 TUB MEIOSIN FAAP24 CLDN6 FGFR1 RAP2B ZSCAN31 TNFRSF8 ABCC2 LRRC15 AKIRIN2 HTATIP2 ARRDC3 KATNBL1 WNT3 SLC7A11 TFPI CD163L1 SRGN HTRA3 FBXO30 P2RY6 GREB1 HSPA1A
ABCB6 IFI16 NDRG1 HKDC1 GUCD1 ZNF143 MAFG LPXN MIMS1 MEAK7 ZFAND5 RAD9B MFSD2A NFATC2IP RECQL4 GEM STC1 HSD17B6 FTCD RAB39B ZNF331 B4GALNT4 VGF KDM6B JAKMIP3
CBR1 IGFN1 RNLS ABTB1 CSNK1E DNAJB4 VSTM1 SSX1 TRIB1 PIR HDAC9 FAM157A KPNA7 MAP2 KLHL2 ARL14EPL KLHL21 ASB5 PIM1 XKR9 AOPEP LRRC61 GAB3 ZNF76 TMC5
RMC1 STX3 CLC IL18 SH3YL1 HECW1 MYH15 CFAP58 HERC5 ZBTB40 ZNF850 TP53INP1 CLDN4 AIFM2 DNAJA4 ANO2 LMO7 ASB1 SRXN1 CPA4 PSCA ERG TRPM2 TNFRSF10D SLC3A2
MGLL CYB5R4 ATF3 GCLC MYEOV NQO2 TKT PSMD10P2 ME1 BICDL1 E2F1 ENKUR ZNF512 PGBD2 ZMYND8 GP6 CYP2C8 GPAT3 CLCN2 FGF1 NDUFAF6 GSR NR1D2 RFFL CLEC12B

Down-regulated or lower (250):
FRMD3, KRT8, PRKAR1B, GALNT2, TRIB2, GABBR2, BIRC3, ICAM1, CLIP2, MMP2, TAPBP, SLC25A12, TRNP1, PXN, HTR1B, AGA, RASD2, LIPG, TM7SF2, COQ3, RANGAP1, FZD7, SLC35B2, IL13RA1, CD59,
LOXL4, NAAA, ANP32A, FKBP10, PLAU, CALR, SEPTIN8, AGRN, PRSS23, LPAR1, PXK, SNX17, PIAS3, NR2F1, THEM6, RET, RHBDL2, P3H4, SDC4, LFNG, ZBTB42, FAM234A, IQCE, DHH, HDAC8,
TNFRSF1B, ITFG1, PDIA4, TBX1, ASPNAT, PAX2, PLPPR3, SEMA4B, CYP1B1, ANO9, PLA2G15, WT1, MTG1, GATA5, COL26A1, GPRC5C, RAB26, ARSK, SLC38A10, CLDN1, PLXND1, XXYLT1, CHST14, PERP, LIPA,
ARHGEF1, DACT2, UQCC3, ISYNA1, SSPN, TUBA1A, ATP6AP1, LOXL1, ATP5F1A, LOXL2, ANO8, PLCD3, LEMD2, SMARCD3, SSBP2, DLK2, PPIC, CCL2, GNAI2, LTB, SGSM2, CACHD1, MMP14, B4GALT7, COLGALT1,
LTBP2, ITGB8, CHD5, NPTXR, ABCA3, CD24, ELOVL2, FBXO6, KRT19, NAGA, COL18A1, ADRB1, PLCH2, VPS51, OPTN, NFE2L3, ALDH1A3, TSPAN15, P4HA1, DKK1, MEST, B4GALT4, ACOXL, DBNL, P3H2,
CHCHD10, SUMF2, SLC30A1, ASIC1, CBLN2, IL27RA, NHERF2, CCN1, TLCD2, PTK7, ITGB4, CSF1, C17orf75, CX3CL1, WBP1L, APLP2, FGF11, PDIA6, JUP, GRHL3, SEZ6L2, GINM1, B4GAT1, WNT10A, SDC1,
HYAL2, NTN1, B3GNT7, CBX4, CH507-9B2.3, ZNF768, MINDY1, MEGF6, EHD2, NUCB2, VASN, SLC29A1, SPARC, TGFBI, MAN1B1, PTX3, ANK1, ALDH5A1, RGL2, NXN, CXXC5, INF2, MXRA5, SEMA3A, TP53I3,
MT1E, KLHL14, COL11A1, NACC2, SLCO4A1, ARHGEF40, TAFAZZIN, PIGS, PIGK, KRT18, LXN, RHBDF2, MANBA, SLC25A23, LAMB1, PTP4A3, SUSD5, EFEMP1, MLPH, ECE1, INTS6L, ARL6IP5, NEK3, EPS8L2, ZFYVE28,
SEMA3F, CSPG4, VWA1, TMEM132A, FAAP100, ERAP2, GALNS, NFKBIE, FKBP9, BCAT2, PRPSAP2, MEGF8, HEXIM1, ENTREP3, DCAF6, MAP3K14, DNM1, EPDR1, BHLHE41, CREBL2, ACO2, PDIA3, MARCKS, TMEM87B, PITX1,
MESD, STARD10, LAMP2, SLC16A2, CD44, TNK2, PEX11B, NAT14, TAP1, PTGFRN, CYS1, SH3BP2, GPD1L, NCSTN, H1-0, PHF21A, CBFA2T3, FGFR2, ITGA3, AAAS, TTYH3, DMPK, CERCAM, HSPA5, CTXN1

Study: GSE97215
